BRD-K18726304_-666_MCF7_6.0_h_10.0_um
Homo sapiens, Harmonizome dataset LINCS L1000 CMAP Signatures of Differentially Expressed Genes for Small Molecules

Set type: small molecule perturbation
Association: gene-small molecule associations by differential expression of gene following small molecule perturbation
Measurement: gene expression by L1000 assay

Increased expression (90):
1060P11.3, ACTB, ACTN1, ADORA2B, AGR2, AKAP8L, ALCAM, AMIGO2, ANKRD10, APOBEC3B, APPBP2, AREG, ATP1B1, ATP6AP1, BASP1, BSG, BTG2, CA2, CAB39, CDK19, CKB, CLIC5, COCH, COTL1, CPM,
CSNK2A2, CST1, CTSV, DEFB1, DHRS2, DST, DUSP10, EGR2, FABP5, FAM171A1, FASTKD5, FGFR3, FKBP1A, FNBP1, FOSL1, FZD7, GADD45A, GATA2, GPR183, GRN, H3-3B, HECA, IGLJ3, IRS2, JAG1,
KDM3A, KLK11, KLK6, LAMP3, LGR5, LMNA, MAPKAPK2, MICALL1, MYO6, NACC2, NID1, NT5E, PBX3, PCSK6, PEG10, PPM1D, PRKCA, PRKCH, PTP4A1, RAB11FIP1, RHOBTB3, RUNX3, S100A7, SENP6, SFRP1,
SORBS1, SOSTDC1, SRC, STON1, SYNM, TBX2, TCFL5, TKTL1, TMEM158, TMEM255A, TOX3, TPPP3, TSPAN8, TST, UBE3B

Decreased expression (66):
ACKR3, ADA, ADD3, AKR1C1, AKR1C2, AKR1C3, ASS1, CCNA2, CCNF, CDCA4, CFB, CFD, CFH, CIAO3, CKS2, CLDN7, CXCL14, DENND2D, DMAC2L, DNAJB1, DUOX2, EFEMP1, EIF4A1, ESR1, FCGBP,
GABPB1, GALNT6, GNL3, H2AC6, H2BC8, H4C11, HSPA6, KIF14, KRT19, KRT7, LSM2, MAT2A, MINDY1, MTERF3, MYC, NOL3, NTRK2, OLFM1, PDGFRL, POLG2, POLR2I, PROM1, PRR15L, RARRES1, RGS4,
RMND1, RND3, S100A6, S100A8, SMIM7, SOD2, SOX4, STC2, TFF3, TMEM97, TMT1A, TSEN2, TSKU, TSPAN13, UGCG, UTP14A
